Organism: Homo sapiens
Source: Enrichr library LINCS L1000 Chem Pert
Set type: genes differentially expressed after treatment with a drug or compound
Resource: https://clue.io/

Up-regulated or higher (46):
EHMT1, CLN5, MAP2K2, RAD50, FGF14, NBR1, MAGEB2, DCPH1, WNT7A, HDGFL3, DNAI2, ENDOU, RPAP1, APEH, PHKA1, TRPM3, RGS9, WSB2, COPZ1, JMJD7, DSG2, CCL5, WASHC3, PLPBP, EPHX2,
AK2, HMBS, PSORS1C2, ARPC2, NOC2L, LOXL1, PPP2R5D, CLCN7, MTMR7, DCAF11, CAPG, IL16, ZNF821, BATF, NPAT, APOE, BTF3P11, MEIS3P1, ANGEL2, NALF2, NCR3

Down-regulated or lower (10):
- AHSA1 (activator of HSP90 ATPase activity 1)
- AIF1 (allograft inflammatory factor 1)
- CHRNB1 (cholinergic receptor nicotinic beta 1 subunit)
- CIB2 (calcium and integrin binding family member 2)
- CYP2C9 (cytochrome P450 family 2 subfamily C member 9)
- DIMT1 (DIM1 rRNA methyltransferase and ribosome maturation factor)
- FBXO21 (F-box protein 21)
- HSPA8 (heat shock protein family A (Hsp70) member 8)
- NRG1 (neuregulin 1)
- TEX10 (testis expressed 10)

Gene set: CPC016 MCF7 24H-bendroflumethiazide-10.0
